Organism: Homo sapiens
Source: Enrichr library LINCS L1000 Chem Pert Consensus Sigs
Set type: genes differentially expressed after treatment with a drug or compound
Resource: https://maayanlab.cloud/sigcom-lincs/#/Download

Up-regulated or higher (248):
F3, GCA, ADI1, PBK, HERC5, TKTL1, PLN, RPS26, ERLIN2, MATN2, BMX, CRYZ, AZIN1, SPARC, BST1, CRYAB, SOX10, PADI2, FAR2, DOK5, MFAP3L, ZNF32, VRK1, PLSCR1, DNTT,
CHEK1, TMX4, MT1H, THBS1, LIPT1, CHL1, FGF1, LEFTY1, NUDT11, THBS2, ICAM2, CCL20, MGP, DNAJB4, CXCL2, B3GNT2, CDH3, XRCC4, ALCAM, FLRT3, AQP9, TUBB2B, CHST15, SORL1, MT1F,
GAP43, SACS, BBOX1, PTPRE, ABCA8, ACTG2, KCNJ15, GOLT1B, SPINK1, FDX1, STAR, RAB8B, ST3GAL6, FCGBP, CRABP1, THBD, ENDOD1, ANPEP, RIPK2, HPRT1, NMI, HSPD1, IFT20, MT1HL1, PXMP2,
MME, KRT23, TMEM176A, ADD3, CDC42, PLP1, ATP5MC2, RAD51, MRPL15, HEY1, MT1G, RPL26L1, EAPP, CLEC11A, NRIP3, ZNF423, PRPF4, PJA2, CSRP2, B4GALT6, TEX30, GPX7, HBB, SPP1, CXCL5,
WWTR1, PSD3, RIDA, IQGAP2, GATM, TACSTD2, IMPACT, TYRP1, HIGD1A, SLC4A4, SCRG1, IFIT1, RCN1, CD200, GALNT1, LYPLA1, PLPBP, GPM6B, PLGRKT, GPC4, TSPAN8, NEBL, ERAP1, ID4, RBP1,
TMEM38B, HOMER1, LTBP1, FERMT1, SATB2, PEG3, SLC2A10, UCHL1, LPL, HSPA1A, BMP6, HOPX, ACAT2, PAPSS2, SRGN, CRELD2, CMPK1, PAPPA, PMP2, CD52, PPIP5K2, RPA3, TFPI, HAL, OXTR,
S100P, SMAGP, PTX3, NSG1, DPH2, BAMBI, CYCS, SNRPG, LTF, PPP1R3C, ZBTB10, COX7A1, NANOG, CXCL12, CD69, MT2A, CXCL14, SLC12A2, ELF5, SLIRP, NME5, CDC20, LYRM1, DEFB1, BEX4,
GPR137B, ACTA2, TUBB2A, ATP1A2, BARD1, MYBPC1, IFIT5, ADGRL2, SDHD, ARMCX2, IFI27, SSBP2, APOO, MIA, STEAP1, IL1R1, GLDC, CXCL3, TREM1, RPS6KA2, PLBD1, PRKCH, CHEK2, DYRK4, RPL36,
DMAC2L, AOC1, PPBP, F2RL1, MT1X, NES, PLCB1, POSTN, ARG1, SRPX2, RHOB, PHLDA1, DIRAS3, COCH, AK4, GNG5, RPS27L, MMP7, SLN, BCAT1, BPHL, SERPINA3, UPP1, CDKN1B, PNMA2,
ARHGAP6, BCL2A1, COMMD8, MEF2C, DIP2C, NUP93, FABP5, PLLP, TMEM47, MT1E, FAIM, CXCL8, ARHGDIB, FMO2, COX7B, ADK, ANXA1, ADGRG2, CLDN10, CYBA, COBL, LSM5, SYNM

Down-regulated or lower (242):
ABCB6, ABCC10, ACADVL, ACSL1, ADAMDEC1, ADARB1, ADCY1, ADGRE5, ADIPOR2, AEBP1, AIM2, AKR1B1, AKR1C1, AKR1C2, AKR1C3, AKT1, ALDH1A1, APOD, ARAP1, ARNT2, ASNS, ASPH, ATP2A3, ATP6AP1, ATP6V0E2,
AXL, B4GALT3, BCAP31, C1QA, C1QB, C2, C3, CAPG, CASP10, CCDC86, CCL19, CCL8, CCR2, CD2, CD38, CD40, CDC34, CDIPT, CELSR1, CHERP, CHGB, CHKA, CILP, CKB, CLCA2,
CLGN, CNPY3, COL4A5, COL4A6, CPSF4, CRKL, CTSB, CTSL, CXCL10, CXCL11, CXCL13, CXCL9, DAAM2, DEGS1, DENND4B, DGCR2, DHCR24, DNAJA3, DNMT1, DUS1L, EGFL6, EIF3B, ELF4, ELP1, EML3,
ENO2, EPHB2, ERMP1, ESYT1, EXOC7, FAM50A, FASN, FBLN1, FGFR2, FGL2, FIS1, FKBP4, FOXA1, FTH1, FUCA1, G6PD, GABRE, GADD45A, GAS6, GCLC, GDF15, GDI1, GLUL, GNA11, GNAI1,
GNAS, GPNMB, GSN, GSTA1, GZMA, GZMK, HGS, HLA-DMB, HLA-DQB1, HMGCS1, HOXB2, IARS2, IDO1, IKZF1, IL11, INPP5A, IPO13, IRS2, ITPR3, JMJD6, KCNK3, KCNS3, KLF13, KYNU, L1CAM,
LDOC1, LEF1, LIMCH1, LMO3, LOX, LRRC15, LSS, LY6E, MAGEA3, MAGEA6, MAGEB2, MAP7, MEIS1, MET, MICAL2, MMP11, MSMB, MXRA5, MXRA7, NADK, NBEA, NBL1, NBPF10, NECAB3, NELFCD,
NFE2L1, NFKBIE, NIT1, NOP2, NPC1, NPLOC4, NUAK1, NUPR1, NVL, NXN, OGFOD3, OSBPL10, P4HB, PAFAH1B1, PAX6, PEG10, PERP, PEX11A, PFKM, PGD, PGGHG, PIEZO1, PIK3R3, PILRB, PIM2,
PLAAT3, PLD3, PLXNB2, PLXND1, POLG2, POR, PPL, PRF1, PRSS8, PTPRF, PXN, RABEP2, RBM6, RGS16, RHOBTB3, RPS6KA5, SCARB2, SCD, SCPEP1, SEC14L1, SEMA3C, SEMA3F, SERPINI1, SHC1, SLC1A3,
SLC20A1, SLC25A1, SLC29A1, SLC31A2, SLC38A1, SLC39A14, SLC3A2, SLC4A2, SLC7A5, SLCO4A1, SMG7, SNAP25, SNX10, SOCS1, SPRY1, STC1, STUB1, SUN1, SYBU, TAX1BP3, TBC1D16, TBCD, TCF4, TENT4A, TESK1,
TEX2, TGFB1, TGFBI, TGM2, TLK2, TLN1, TMEM158, TNFSF10, TPP1, TPSAB1, TPSB2, TRIB3, TSC22D1, TSPAN9, TXNIP, UPF1, VEGFA

Set: Cholic-Acid
